Organism: Homo sapiens
Source: Enrichr library LINCS L1000 Chem Pert
Set type: genes differentially expressed after treatment with a drug or compound
Resource: https://clue.io/

Up-regulated or higher (48):
- JCHAIN (joining chain of multimeric IgA and IgM)
- IGF1R (insulin like growth factor 1 receptor)
- CDH1 (cadherin 1)
- SCGB2A1 (secretoglobin family 2A member 1)
- KCNK1 (potassium two pore domain channel subfamily K member 1)
- IGFBP5 (insulin like growth factor binding protein 5)
- FCGBP (Fc gamma binding protein)
- DDX3Y (DEAD-box helicase 3 Y-linked)
- KRT5 (keratin 5)
- HSDL2 (hydroxysteroid dehydrogenase like 2)
- NUPR1 (nuclear protein 1, transcriptional regulator)
- FBLN1 (fibulin 1)
- BAMBI (BMP and activin membrane bound inhibitor)
- ITM2C (integral membrane protein 2C)
- BASP1 (brain abundant membrane attached signal protein 1)
- TMEM176B (transmembrane protein 176B)
- GATA3 (GATA binding protein 3)
- MUC2 (mucin 2, oligomeric mucus/gel-forming)
- ALDH1A1 (aldehyde dehydrogenase 1 family member A1)
- GREM1 (gremlin 1, DAN family BMP antagonist)
- DAB2 (DAB adaptor protein 2)
- RGS1 (regulator of G protein signaling 1)
- EGFR (epidermal growth factor receptor)
- WNT5A (Wnt family member 5A)
- SLC2A10 (solute carrier family 2 member 10)
- CDH3 (cadherin 3)
- ADAMDEC1 (ADAM like decysin 1)
- CXCL10 (C-X-C motif chemokine ligand 10)
- IDO1 (indoleamine 2,3-dioxygenase 1)
- TWIST1 (twist family bHLH transcription factor 1)
- FAM107A (family with sequence similarity 107 member A)
- LRRC17 (leucine rich repeat containing 17)
- PLS1 (plastin 1)
- NRIP1 (nuclear receptor interacting protein 1)
- SCGB1D2 (secretoglobin family 1D member 2)
- ENPP2 (ectonucleotide pyrophosphatase/phosphodiesterase 2)
- GJA1 (gap junction protein alpha 1)
- EIF5A (eukaryotic translation initiation factor 5A)
- GAS1 (growth arrest specific 1)
- DACH1 (dachshund family transcription factor 1)
- GBP1 (guanylate binding protein 1)
- GATM (glycine amidinotransferase)
- PLPP3 (phospholipid phosphatase 3)
- KLF4 (KLF transcription factor 4)
- MAP7 (microtubule associated protein 7)
- SELENOP (selenoprotein P)
- PTN (pleiotrophin)
- TRIM29 (tripartite motif containing 29)

Down-regulated or lower (61):
- ABHD2 (abhydrolase domain containing 2, acylglycerol lipase)
- ADO (2-aminoethanethiol dioxygenase)
- ADRB2 (adrenoceptor beta 2)
- BEX1 (brain expressed X-linked 1)
- CA2 (carbonic anhydrase 2)
- CCN2 (cellular communication network factor 2)
- CCND1 (cyclin D1)
- CDCP1 (CUB domain containing protein 1)
- CHGB (chromogranin B)
- CLDN1 (claudin 1)
- CPE (carboxypeptidase E)
- CXCL1 (C-X-C motif chemokine ligand 1)
- DNAJC6 (DnaJ heat shock protein family (Hsp40) member C6)
- DUSP4 (dual specificity phosphatase 4)
- DUSP5 (dual specificity phosphatase 5)
- DUSP6 (dual specificity phosphatase 6)
- ENC1 (ectodermal-neural cortex 1)
- EPHA2 (EPH receptor A2)
- FOSL1 (FOS like 1, AP-1 transcription factor subunit)
- G0S2 (G0/G1 switch 2)
- GNAI1 (G protein subunit alpha i1)
- HBEGF (heparin binding EGF like growth factor)
- HPCAL1 (hippocalcin like 1)
- IER3 (immediate early response 3)
- KRT19 (keratin 19)
- LAMB3 (laminin subunit beta 3)
- LDLR (low density lipoprotein receptor)
- LIF (LIF interleukin 6 family cytokine)
- LTF (lactotransferrin)
- MAP1B (microtubule associated protein 1B)
- MICAL2 (microtubule associated monooxygenase, calponin and LIM domain containing 2)
- MYC (MYC proto-oncogene, bHLH transcription factor)
- NELL2 (neural EGFL like 2)
- NGRN (neugrin, neurite outgrowth associated)
- NR4A2 (nuclear receptor subfamily 4 group A member 2)
- NRGN (neurogranin)
- ODC1 (ornithine decarboxylase 1)
- OSMR (oncostatin M receptor)
- PDE4B (phosphodiesterase 4B)
- PHLDA1 (pleckstrin homology like domain family A member 1)
- PLAUR (plasminogen activator, urokinase receptor)
- PRNP (prion protein (Kanno blood group))
- RBP1 (retinol binding protein 1)
- RELN (reelin)
- RRM2 (ribonucleotide reductase regulatory subunit M2)
- S100A12 (S100 calcium binding protein A12)
- SHB (SH2 domain containing adaptor protein B)
- SLC35G2 (solute carrier family 35 member G2)
- SLC5A6 (solute carrier family 5 member 6)
- SMURF2 (SMAD specific E3 ubiquitin protein ligase 2)
- SNAP25 (synaptosome associated protein 25)
- STEAP3 (STEAP3 metalloreductase)
- STMN2 (stathmin 2)
- STX1A (syntaxin 1A)
- SYT1 (synaptotagmin 1)
- TESC (tescalcin)
- TFPI2 (tissue factor pathway inhibitor 2)
- TGFA (transforming growth factor alpha)
- TM4SF1 (transmembrane 4 L six family member 1)
- TRIB2 (tribbles pseudokinase 2)
- UCP2 (uncoupling protein 2)

Set: LJP005 MDAMB231 3H-PD-0325901-0.04
